Organism: Homo sapiens
Source: Harmonizome dataset DeepCoverMOA Drug Mechanisms of Action
Set type: drug perturbation
Association: gene-small molecule associations by differential expression of gene following small molecule perturbation
Measurement: protein expression by mass spectrometry

High expression (100):
KLHL23, SCD, CHAC1, JUN, FAR1, LONP2, UPP1, IFRD1, NRP1, SESN2, LDLR, JOSD1, MFAP3, STC2, PCSK9, SLC20A1, TRIB3, HMGCS1, SYTL3, ADIPOR1, FDFT1, ZNF564, RNF223, IDI1, DUSP5,
GJB3, SLC38A2, CAV2, KLF4, FOSL1, CDC42EP2, PAH, PLAU, JAK1, SERPINE1, ACSL3, SEC14L1, DNPEP, TMEM135, ACBD6, ZFP36L1, DHCR7, LAMB3, SLC5A6, TUFT1, SEMA7A, SLFN5, WSB2, GTPBP2, TSPAN5,
PXN, JUND, JARID2, TULP3, RHOF, LAMC2, AFG1L, PFKFB1, MVK, ACOX1, TNFAIP1, JUNB, CSNK1G1, PKN3, LPIN1, CDC42EP1, CEBPB, KIF1B, PIP5K1A, GRK6, ODC1, CNTLN, SLC6A9, SLC7A11, ERRFI1,
TNFRSF6B, SLC7A1, NFE2L1, SREBF1, ACSS2, AKAP12, PRNP, PRRX2, TINAGL1, SMAD3, HRH1, PIP5K1C, AXL, SLF2, HOXB9, TAF4B, RAP1B, C4BPA, ACVR2A, MAFF, LRP8, C1orf226, NAV3, PHLDA1, NFIL3

Low expression (98):
- PLIN2 (perilipin 2)
- SPRY4 (sprouty RTK signaling antagonist 4)
- ABHD17B (abhydrolase domain containing 17B, depalmitoylase)
- MCOLN1 (mucolipin TRP cation channel 1)
- CDC42SE2 (CDC42 small effector 2)
- SOX4 (SRY-box transcription factor 4)
- RGS19 (regulator of G protein signaling 19)
- SNAP23 (synaptosome associated protein 23)
- BCL2L12 (BCL2 like 12)
- ABHD17A (abhydrolase domain containing 17A, depalmitoylase)
- LDAF1 (lipid droplet assembly factor 1)
- GRAMD1A (GRAM domain containing 1A)
- ARL15 (ARF like GTPase 15)
- H2AC18 (H2A clustered histone 18)
- C7 (complement C7)
- ABHD3 (abhydrolase domain containing 3, phospholipase)
- HMCN1 (hemicentin 1)
- GPRIN1 (G protein regulated inducer of neurite outgrowth 1)
- TMBIM6 (transmembrane BAX inhibitor motif containing 6)
- TMEM63C (transmembrane protein 63C)
- FLOT2 (flotillin 2)
- SDR16C5 (short chain dehydrogenase/reductase family 16C member 5)
- PKMYT1 (protein kinase, membrane associated tyrosine/threonine 1)
- SPRED1 (sprouty related EVH1 domain containing 1)
- CD82 (CD82 molecule)
- FANCC (FA complementation group C)
- TMEM179B (transmembrane protein 179B)
- MT1F (metallothionein 1F)
- SCARA3 (scavenger receptor class A member 3)
- SARAF (store-operated calcium entry associated regulatory factor)
- MNX1 (motor neuron and pancreas homeobox 1)
- FLOT1 (flotillin 1)
- DESI2 (desumoylating isopeptidase 2)
- SPRED2 (sprouty related EVH1 domain containing 2)
- RABAC1 (Rab acceptor 1)
- SQLE (squalene epoxidase)
- GLCCI1 (glucocorticoid induced 1)
- MFN2 (mitofusin 2)
- MCL1 (MCL1 apoptosis regulator, BCL2 family member)
- SAYSD1 (SAYSVFN motif domain containing 1)
- GLG1 (golgi glycoprotein 1)
- TOR4A (torsin family 4 member A)
- VWA1 (von Willebrand factor A domain containing 1)
- MFN1 (mitofusin 1)
- FAM241B (family with sequence similarity 241 member B)
- CYP1A1 (cytochrome P450 family 1 subfamily A member 1)
- SLC38A10 (solute carrier family 38 member 10)
- MT1E (metallothionein 1E)
- ENDOG (endonuclease G)
- PAQR7 (progestin and adipoQ receptor family member 7)
- IL17RB (interleukin 17 receptor B)
- RDH10 (retinol dehydrogenase 10)
- ST3GAL6 (ST3 beta-galactoside alpha-2,3-sialyltransferase 6)
- MINDY2 (MINDY lysine 48 deubiquitinase 2)
- EXTL2 (exostosin like glycosyltransferase 2)
- SERPINC1 (serpin family C member 1)
- CDC25A (cell division cycle 25A)
- TOR3A (torsin family 3 member A)
- TNFRSF10B (TNF receptor superfamily member 10b)
- MSX1 (msh homeobox 1)
- SLC39A11 (solute carrier family 39 member 11)
- ZDHHC18 (zDHHC palmitoyltransferase 18)
- PEMT (phosphatidylethanolamine N-methyltransferase)
- KDF1 (keratinocyte differentiation factor 1)
- ENTPD4 (ectonucleoside triphosphate diphosphohydrolase 4)
- TRIM4 (tripartite motif containing 4)
- CEMIP (cell migration inducing hyaluronidase 1)
- ABHD5 (abhydrolase domain containing 5, lysophosphatidic acid acyltransferase)
- PRAME (PRAME nuclear receptor transcriptional regulator)
- TRIM32 (tripartite motif containing 32)
- CLCN2 (chloride voltage-gated channel 2)
- LMF1 (lipase maturation factor 1)
- GINM1 (glycosylated integral membrane protein 1)
- TMEM128 (transmembrane protein 128)
- RNF141 (ring finger protein 141)
- MT2A (metallothionein 2A)
- GOLGA7 (golgin A7)
- DHRS3 (dehydrogenase/reductase 3)
- LDAH (lipid droplet associated hydrolase)
- TMEM63A (transmembrane protein 63A)
- ETV6 (ETS variant transcription factor 6)
- PLXNB1 (plexin B1)
- RUNDC1 (RUN domain containing 1)
- LRFN1 (leucine rich repeat and fibronectin type III domain containing 1)
- CHPF (chondroitin polymerizing factor)
- HMGCR (3-hydroxy-3-methylglutaryl-CoA reductase)
- REEP3 (receptor accessory protein 3)
- IFT80 (intraflagellar transport 80)
- CD81 (CD81 molecule)
- MTFR2 (mitochondrial fission regulator 2)
- FUNDC2 (FUN14 domain containing 2)
- PKP2 (plakophilin 2)
- CHST7 (carbohydrate sulfotransferase 7)
- NDFIP2 (Nedd4 family interacting protein 2)
- FADS3 (fatty acid desaturase 3)
- TBC1D30 (TBC1 domain family member 30)
- ZNF714 (zinc finger protein 714)
- FUNDC1 (FUN14 domain containing 1)

Set: TOFA
Link: https://pubchem.ncbi.nlm.nih.gov/compound/115175
